# CPC012 HA1E 6H-vu0418946-2-10.0

Organism: Homo sapiens
Source: Enrichr library LINCS L1000 Chem Pert
Set type: genes differentially expressed after treatment with a drug or compound
Resource: https://clue.io/

Up-regulated or higher (90):
- FAIM (Fas apoptotic inhibitory molecule)
- VWA7 (von Willebrand factor A domain containing 7)
- TRIM13 (tripartite motif containing 13)
- ENTREP3 (endosomal transmembrane epsin interactor 3)
- PTK2B (protein tyrosine kinase 2 beta)
- ALDH7A1 (aldehyde dehydrogenase 7 family member A1)
- RBM15B (RNA binding motif protein 15B)
- COQ8B (coenzyme Q8B)
- MOCS2 (molybdenum cofactor synthesis 2)
- CRY2 (cryptochrome circadian regulator 2)
- EIF3M (eukaryotic translation initiation factor 3 subunit M)
- APC2 (APC regulator of Wnt signaling pathway 2)
- ERAL1 (Era like 12S mitochondrial rRNA chaperone 1)
- AP2S1 (adaptor related protein complex 2 subunit sigma 1)
- ADCY2 (adenylate cyclase 2)
- EDDM3B (epididymal protein 3B)
- ADAM10 (ADAM metallopeptidase domain 10)
- BHMT2 (betaine--homocysteine S-methyltransferase 2)
- ITGBL1 (integrin subunit beta like 1)
- PTPRC (protein tyrosine phosphatase receptor type C)
- PGAM1 (phosphoglycerate mutase 1)
- FLJ42627 (uncharacterized LOC645644)
- PLCE1 (phospholipase C epsilon 1)
- TCP11L1 (t-complex 11 like 1)
- CDH3 (cadherin 3)
- ZNF148 (zinc finger protein 148)
- CD300A (CD300a molecule)
- BIRC2 (baculoviral IAP repeat containing 2)
- KIF5C (kinesin family member 5C)
- CNOT4 (CCR4-NOT transcription complex subunit 4)
- ASRGL1 (asparaginase and isoaspartyl peptidase 1)
- ASGR2 (asialoglycoprotein receptor 2)
- CPD (carboxypeptidase D)
- RHOV (ras homolog family member V)
- PATJ (PATJ crumbs cell polarity complex component)
- BTBD3 (BTB domain containing 3)
- ADH5 (alcohol dehydrogenase 5 (class III), chi polypeptide)
- GRIK1 (glutamate ionotropic receptor kainate type subunit 1)
- ANP32A (acidic nuclear phosphoprotein 32 family member A)
- C5 (complement C5)
- WASHC3 (WASH complex subunit 3)
- CCL25 (C-C motif chemokine ligand 25)
- CEP104 (centrosomal protein 104)
- AASS (aminoadipate-semialdehyde synthase)
- ATP11A (ATPase phospholipid transporting 11A)
- BTF3P11 (basic transcription factor 3 pseudogene 11)
- SNCA (synuclein alpha)
- DHTKD1 (dehydrogenase E1 and transketolase domain containing 1)
- NRG1 (neuregulin 1)
- TLCD3A (TLC domain containing 3A)
- SLC2A6 (solute carrier family 2 member 6)
- DCAF11 (DDB1 and CUL4 associated factor 11)
- NKAPD1 (NKAP domain containing 1)
- UBE2C (ubiquitin conjugating enzyme E2 C)
- FPGS (folylpolyglutamate synthase)
- FBXO9 (F-box protein 9)
- CETN1 (centrin 1)
- PLS1 (plastin 1)
- CTLA4 (cytotoxic T-lymphocyte associated protein 4)
- HTR3A (5-hydroxytryptamine receptor 3A)
- DNTTIP2 (deoxynucleotidyltransferase terminal interacting protein 2)
- MNAT1 (MNAT1 component of CDK activating kinase)
- TANK (TRAF family member associated NFKB activator)
- PAX4 (paired box 4)
- CXCR4 (C-X-C motif chemokine receptor 4)
- ITCH (itchy E3 ubiquitin protein ligase)
- APOC4 (apolipoprotein C4)
- ZKSCAN4 (zinc finger with KRAB and SCAN domains 4)
- DCK (deoxycytidine kinase)
- FOSL2 (FOS like 2, AP-1 transcription factor subunit)
- AP3S2 (adaptor related protein complex 3 subunit sigma 2)
- RAD50 (RAD50 double strand break repair protein)
- APOE (apolipoprotein E)
- GRN (granulin precursor)
- DYNC2LI1 (dynein cytoplasmic 2 light intermediate chain 1)
- COLGALT2 (collagen beta(1-O)galactosyltransferase 2)
- C2CD5 (C2 calcium dependent domain containing 5)
- CD40 (CD40 molecule)
- FOXC2 (forkhead box C2)
- CYP2J2 (cytochrome P450 family 2 subfamily J member 2)
- CCDC144A (coiled-coil domain containing 144A)
- PHKA1 (phosphorylase kinase regulatory subunit alpha 1)
- AAK1 (AP2 associated kinase 1)
- ABCA4 (ATP binding cassette subfamily A member 4)
- CDK5R1 (cyclin dependent kinase 5 regulatory subunit 1)
- CEP76 (centrosomal protein 76)
- RFX1 (regulatory factor X1)
- RNF167 (ring finger protein 167)
- MAPRE3 (microtubule associated protein RP/EB family member 3)
- GTF2H3 (general transcription factor IIH subunit 3)

Down-regulated or lower (67):
BTNL2, HROB, RECK, EPO, TWF2, KLHL22, ABCE1, BIN1, HLA-DMA, BABAM2, GFI1B, ARHGAP25, ZNHIT3, TP53BP1, NTRK2, KCTD5, GNAS, DAXX, CDKL5, ZNHIT2, AP1M2, APRT, AICDA, CAPRIN1, CACNB1,
ADAMTS2, CALM1, CDH4, OXCT1, ZNF862, CD24, NPR2, AOX1, EGFR, APOC2, PDE4DIP, CREBZF, KCNK7, BLZF1, ZNF783, FN1, GYG2, ATF7IP, ENOPH1, TERF2IP, DDR1, TNFRSF4, HSPA13, EID1, DDX3X,
PHC1, ATG3, LYRM1, ZNHIT6, ASPN, ZNF79, CREBBP, ADCY2, GTF2A1, OTUB1, HAX1, DLK2, CSPG4, NENF, RNMT, LHX1, MAPKAPK2
